# GSE189356 5 V 0 DEXAMETHASONE MOUSE

Organism: Mus musculus
Source: Enrichr library RummaGEO DrugPerturbations 2025
Set type: genes differentially expressed after treatment with a drug or compound
Resource: https://rummageo.com/

Up-regulated or higher (33):
Ankrd50, Setd1a, Mtcl2, Ankrd11, Dync1h1, Ubr4, Srrm2, Baz2b, Ddx17, Kmt2a, Herc2, Maml3, Chd6, Msl3, Fam13b, Prrc2b, Pabir2, Zfp407, Foxd1, Txk, Hccs, Tiam2, Slc6a4, Spaca6, Pdpr,
Greb1l, Slx4, Tanc2, Bptf, Gcn1, Wdfy3, Brd8, Faxc

Down-regulated or lower (25):
Adh7 Asb11 Cadps2 Ces4a Dact1 Dclk3 Dpep1 Fkbp5 Gpbar1 Klf15 Limch1 Magel2 Micos10 P2rx5 Pcdhgc4 Per1 Pld1 Slc1a5 Snta1 Stk38 Tppp Tspear Ufc1 Usp2 Vegfc

Study: GSE189356
